Organism: Homo sapiens
Source: Enrichr library LINCS L1000 Chem Pert
Set type: genes differentially expressed after treatment with a drug or compound
Resource: https://clue.io/

Up-regulated or higher (13):
- ALG8 (ALG8 alpha-1,3-glucosyltransferase)
- ETHE1 (ETHE1 persulfide dioxygenase)
- IL6ST (interleukin 6 cytokine family signal transducer)
- LHX1 (LIM homeobox 1)
- CPSF7 (cleavage and polyadenylation specific factor 7)
- BNC2 (basonuclin zinc finger protein 2)
- SASH3 (SAM and SH3 domain containing 3)
- GAR1 (GAR1 ribonucleoprotein)
- HDGFL3 (HDGF like 3)
- EID1 (EP300 interacting inhibitor of differentiation 1)
- CDKN2A (cyclin dependent kinase inhibitor 2A)
- CYP17A1 (cytochrome P450 family 17 subfamily A member 1)
- GTF2E2 (general transcription factor IIE subunit 2)

Down-regulated or lower (27):
ADAMTS8 AFF1 ARHGDIA AUP1 BATF DDX18 DENR ELOVL6 GMNN HBS1L OR10J1 POLR1HASP PRKCI TAX1BP1 ZNF839 ZNF84 ZNF862 ZNF93 ZNHIT1 ZNRF4 ZP2 ZPBP ZRSR2 ZSCAN12 ZYX
ZZEF1 ZZZ3

Gene list: CPC006 VCAP 24H-r406-10.0
